# BRD-K55238630

Organism: Homo sapiens
Source: Harmonizome dataset LINCS L1000 CMAP Chemical Perturbation Consensus Signatures
Set type: small molecule perturbation
Association: gene-small molecule associations by differential expression of gene following small molecule perturbation
Measurement: gene expression by L1000 assay

Increased expression (228):
CBR1, HSP90B2P, RAE1, STK25, ITGB5, PPID, CCDC30, BLCAP, MRPL44, NCAPD2, NDUFA10, ELOB, IFNA6, STX1A, TMEM11, ATP5PO, RTF2, NUP62, C8orf44, ATP5MG, COPS8, CLDN10, EI24, EED, MFF,
EMX2, ESRP2, RIMBP2, PAQR4, RBM48, POLE3, ARL6IP5, IFIT3, PAX8, ZNF135, NDUFA3, CRTAM, IFNA16, ST6GALNAC5, FAT2, ITGBL1, COMMD9, METRN, CCDC85B, CSNK1G1, TALDO1, ZNF264, DNAH7, TFAP2A, ATP5MF,
LRRC14, L2HGDH, BST2, KIT, PSMD13, CEL, SAC3D1, TRIM48, PRR5L, CDR1, SMG8, RIC8A, RASSF7, LIG1, DUSP4, LANCL1, PELO, ZFP36L2, ATP5MC1, TWF2, PRSS21, PAX2, ASPN, ATP7B, NDUFS3,
APOBEC3G, MUC16, MACROD1, BMI1, POLR2G, SMARCD2, NME5, DCUN1D2, DLGAP1, TTC4, SSH3, GOLGA7, LRRC37A3, RFC2, RSAD2, OGG1, JCAD, WDR76, ZNF224, PDLIM3, AKAP5, BHLHE41, TFCP2, IFT22, CDC6,
PIGQ, MXRA5, KLF5, NDUFB8, PDE4DIP, PLPPR4, HOXC10, GTF3C3, WNT2, ZNF133, ARHGEF5, FASTKD2, RAD9A, KLHL27, ANKRD6, CPNE1, TRAPPC6A, PHB1, TMEM242, TPM3, RAMP1, PLEKHF1, IFT54, GUCY1B1, STK16,
GTF2H4, TBC1D12, MCF2L, C1orf174, CALHM2, CGA, U2SURP, POLR2L, ALKBH4, NDUFB3, HHIPL2, CDS1, ADCY9, HOXA11, ZNF430, EPYC, DTYMK, NSG2, CASP4, TOPBP1, FKBP1B, OLR1, NUBPL, MED6, CNKSR1,
MCM6, ZNF124, PHF20, HSD17B10, DDN, SEMA3D, EYA1, ATP6V1B1, PPP1R7, CLDN3, TLR3, RPL29, CCNL2, OR1F1, POP4, COPS2, UVRAG, LSM3, GSTCD, RAB2A, ITGA2B, SEC22A, THAP3, COPS7B, QRSL1,
KIAA0319, ZFP64, SP110, WDR82, NDUFS7, ARL6IP4, MUC5B, PSME2, ANO3, MTDH, DFFB, F11R, RTP4, NDRG3, CCR5, DBR1, CLEC11A, COX11, MPZL1, RFX3, SLIRP, RCN2, RALGPS2, CYRIB, ANKRD46,
TMEM209, HSD17B12, EIF3I, CCN6, SEPTIN11, COMP, TMEM212, LRCH1, BTBD3, ST18, CRLF1, ATP5ME, CSN1S1, PRRG4, VPS41, RASA4, IFNG, FTH1, PFDN4, TRAPPC4, TINAGL1, ZNF277, POLR1HASP, ZNF415, IFT25,
SFRP4, GATA2, CCNO

Decreased expression (204):
IGF2BP2, NR5A2, SLC9A2, IL1R2, ALPL, ACTMAP, JOSD1, PIGR, RPIA, GPC3, MT1HL1, TMPRSS2, CDON, CD36, TMEM147-AS1, PHACTR2, GIT2, ECE1, MT1H, ANGPT2, KDM6B, INPP5K, PTPRZ1, ALOX12B, SEZ6L,
LHCGR, GUCA2A, STEAP1B, ASTN1, F12, CYP11A1, FAM234B, INSL5, TGFB2, KLF3, COL5A3, AACS, NRXN2, KCTD3, PDE11A, DDX21, SYNPO, TREML2, CDX1, AMHR2, CRYBB1, TDRD1, DXO, UFM1, GNE,
TTC19, PLA2G3, SIX6, RIN3, LPP, CNTRL, HMGCS2, DENND1B, GSPT1, HOXB8, ATP13A1, ACAP1, GATA4, RXRG, KLHDC8A, ABCA8, FXYD2, PHLPP2, SFRP5, PTCH2, RARRES1, NR1H4, ITPRID2, TCP10L3, KIF16B,
CAPN5, INHBB, CCDC70, ZZEF1, SLC39A14, KRT85, HSPA2, KLF4, GRID2, CYP17A1, CEBPG, COL9A2, ADGRG1, C22orf46P, DNMBP, CHST11, P3H2, MYO5A, APP, LTB4R, MMP15, GDPD3, WLS, ZDHHC17, EMILIN2,
CHD1, OPRPN, PVR, CALML5, RASSF2, ENOSF1, DENND2A, TNXB, GSTA1, DUSP1, IL36R, TCP11L1, SOX14, GFPT2, NLGN3, SLC12A2, ARID5B, NTRK1, MPDZ, EIF2AK3, AQP8, EFNA1, HLCS, CYP21A2, CD44,
PTPN21, GBA1LP, ATF4, ZNF146, NFATC1, EP300, JAM2, VPS13D, PXDN, SLC7A6, POU3F2, KRT20, MOS, NPTX2, SULT1B1, EFNA3, ACHE, F8, ADTRP, ARMCX3, MCHR1, BCKDK, ATXN7L3B, MARCKSL1, ANK2,
SPINT2, POLR3G, SSR2, FNDC3B, TULP2, WBP2, SREBF1, EPHB1, NCOR1, SEC14L1P1, CCDC93, CA4, CD177, MYH9, EFHD2, NXPE4, PCYT1B, MORF4L2, NPRL3, MRTFA, UCK2, RARA, HSPB6, CAMSAP2, SPRR2B,
LILRB5, ATP1B3, PIEZO1, RPL6, S100A7, PFKFB1, RSPH14, CACNA2D1, LMF2, GNG12, ITGB1, DIAPH2, TFCP2L1, ZEB1, ABL1, KCTD15, DSG1, CNNM1, GUCA2B, CD1B, ANG, IQSEC2, ASAP3, SMCO4, BLVRB,
CORO1C, DOCK5, GFRA2, PLEKHB1
